# LJP005 SKBR3 24H-GSK-690693-0.37

Organism: Homo sapiens
Source: Enrichr library LINCS L1000 Chem Pert
Set type: genes differentially expressed after treatment with a drug or compound
Resource: https://clue.io/

Up-regulated or higher (47):
AMIGO2, CAST, CCL2, CCR7, CD55, CFI, CST1, CST4, DACT1, DEPP1, EFEMP1, ENC1, ERAP2, F3, FILIP1L, FOXO1, FYN, GADD45A, GARRE1, HLA-DQA1, HTRA1, IFITM3, IGFBP7, IRS2, KCNK1,
KRT19, MAFF, MAPK1IP1L, MSLN, NFKBIA, OPN3, P3H2, PDPN, PITPNC1, PLAAT3, PSMB8, PSPH, RBP1, S100A10, SECISBP2L, SFRP4, SLC5A6, SORL1, THBS1, TIMP1, TM4SF1, VCAN

Down-regulated or lower (36):
- AIF1 (allograft inflammatory factor 1)
- CDK2AP1 (cyclin dependent kinase 2 associated protein 1)
- CLEC3B (C-type lectin domain family 3 member B)
- COL6A2 (collagen type VI alpha 2 chain)
- CPB1 (carboxypeptidase B1)
- CTNND1 (catenin delta 1)
- CXCL12 (C-X-C motif chemokine ligand 12)
- ELP1 (elongator acetyltransferase complex subunit 1)
- FADS2 (fatty acid desaturase 2)
- FKBP1A (FKBP prolyl isomerase 1A)
- FOSB (FosB proto-oncogene, AP-1 transcription factor subunit)
- FRZB (frizzled related protein)
- FXYD3 (FXYD domain containing ion transport regulator 3)
- GPM6B (glycoprotein M6B)
- GRIA2 (glutamate ionotropic receptor AMPA type subunit 2)
- HPGD (15-hydroxyprostaglandin dehydrogenase)
- IGL (immunoglobulin lambda locus)
- JAG1 (jagged canonical Notch ligand 1)
- LAGE3 (L antigen family member 3)
- LST1 (leukocyte specific transcript 1)
- LTB (lymphotoxin beta)
- MAN1A1 (mannosidase alpha class 1A member 1)
- MGP (matrix Gla protein)
- PECAM1 (platelet and endothelial cell adhesion molecule 1)
- PEG10 (paternally expressed 10)
- PFN2 (profilin 2)
- RGCC (regulator of cell cycle)
- RTN1 (reticulon 1)
- SATB1 (SATB homeobox 1)
- SELENOP (selenoprotein P)
- SELENOW (selenoprotein W)
- SNAP25 (synaptosome associated protein 25)
- STAB1 (stabilin 1)
- TMEM45A (transmembrane protein 45A)
- TSPAN13 (tetraspanin 13)
- ZNF91 (zinc finger protein 91)
